Organism: Homo sapiens
Source: Harmonizome dataset NIBR DRUG-seq U2OS MoA Box Gene Expression Profiles
Set type: drug perturbation
Association: gene-drug perturbation associations by differential expression of gene following drug perturbation
Measurement: gene expression by RNA-seq

Increased expression (191):
RPLP1, GUK1, RPL28, RPL18, RPL18A, COX6B1, RPS19, RPS15, C19orf33, ATP6V0B, MRPL13, RPS5, SERF2, RPLP2, RPL8, TIMP1, RPL13A, MZT2B, RPL37A, FAU, ROMO1, MZT2A, RPS3, RPS21, RPL36,
RPL38, COX8A, RPS27, LGALS1, RPS10, RPS9, ZNHIT1, HDAC5, RPS11, RPS28, HMGA1, GSTP1, UQCR11, RPS16, TMEM160, C12orf57, S100A9, NDUFA11, ELOB, VPS28, PHPT1, SSR4, RPS18, KRT18, FES,
UBA52, RPL15, RPL35A, RPL35, RPS26, KISS1, RPL32, MRPL41, METRN, PPP1R14B, POLR2L, CRYAB, RPL37, LAGE3, BLOC1S1, NAA38, UQCR10, ITGB5, RPL34, RPS17, SNRPD2, UQCRQ, UBC, TSTD1, RPSA,
MRPL14, S100A6, GPX4, RPS2, COX5B, BLVRB, RPL27A, OST4, RPS29, NNMT, RPL10A, TMA7, TMSB10, RPL27, SCAND1, ATP5ME, HCFC1R1, ECI1, NDUFA3, TIMM17B, ETHE1, COX6A1, COX7A2, MVP, APOBEC3B,
NME1-NME2, NDUFB7, OAZ1, CIB1, SSNA1, RPS19BP1, CCDC85B, PTP4A3, RPS14, PSMG3, IFITM3, MYL2, RPL31, RACK1, DUS1L, UQCC2, DPM3, GSTO1, RPL29, NDUFA13, PSMB6, CHURC1-FNTB, NDUFS8, NDUFB11, NDUFA2,
ATP5MF, RHOC, MCRIP1, SHISA5, TNNI3, LY6E, MT1H, UBL5, RPP21, ANAPC11, RABAC1, POLR2E, POLR2J, RPS7, RPL19, ARPC1B, MT2A, NDUFS7, TNFRSF12A, FIS1, SELENOM, RSL24D1, RPL7A, ALKBH7, TMEM258,
LSM7, RPL39, SNF8, DDTL, MRPL52, UBB, TPM2, MADD, IFI27L2, ZNF571, COX4I1, REX1BD, LINC02762, PTRHD1, PSMB3, MFSD2B, C19orf53, SELENOW, RPLP0, RPS13, MYL12B, UXT, DMAC1, ITPA, SH3BGRL3,
FTL, TRIP6, CDK2AP2, PFDN5, MYDGF, ETNK2, APEH, CCNI, YDJC, CENPX, POLR2F, NOP53, EDF1, LAMTOR1, S100A2, TMBIM6

Decreased expression (70):
LRRC37B, NFKBIA, MYL6, RXYLT1, YBX1, HNRNPA2B1, PGK1, RBPJ, ATXN2, COTL1, CPA4, MCM3, SF3B6, SPG21, FHL2, FSTL1, TMED10, TPM1, PPM1G, MAGEA1, ANXA5, SLC16A1, GFM2, UBAP2, DNAJC5,
VAPA, TARDBP, RNPS1, SPARC, TMSB4X, NEFL, HNRNPF, ACO1, MTHFD2, METAP1, DUSP12, SRPX, MAGEA3, RBM3, ST13, TOR1B, PRAME, EI24, IMMT, KPNB1, RBM18, CHAF1B, KCNK1, KTN1, ELAVL1,
KRT75, DDX56, RRM2, PDLIM3, SLK, MAGEA4, HNRNPAB, GOLGA4, RPL11, TUT4, SLC25A21, CKAP4, RNASE3, CTNNA1, ASPH, POTEF, LPIN1, UBE2C, RBFOX2, YWHAZ

Set: AC-57-ZF49_10uM
Dose=10uM, SB 221284, 5-HT2C Antagonists;5-HT2B Antagonists targeting CYP2D6 (Novartis, 443389)
Link: https://pubchem.ncbi.nlm.nih.gov/compound/443389
